Set: chloropyrazine-3570
Species: Homo sapiens
Database: Harmonizome dataset CMAP Signatures of Differentially Expressed Genes for Small Molecules
Set type: small molecule perturbation
Association: gene-small molecule associations by differential expression of gene following small molecule perturbation
Measurement: gene expression by microarray

Increased expression (97):
- ACTA1 (actin alpha 1, skeletal muscle)
- ADAM22 (ADAM metallopeptidase domain 22)
- AKR1C1 (aldo-keto reductase family 1 member C1)
- ANTXR1 (ANTXR cell adhesion molecule 1)
- APBA3 (amyloid beta precursor protein binding family A member 3)
- APC (APC regulator of Wnt signaling pathway)
- APOM (apolipoprotein M)
- AREG (amphiregulin)
- ARHGEF28 (Rho guanine nucleotide exchange factor 28)
- BORCS6 (BLOC-1 related complex subunit 6)
- C3orf18 (chromosome 3 open reading frame 18)
- C6 (complement C6)
- CABP2 (calcium binding protein 2)
- CASP8 (caspase 8)
- CCPG1 (cell cycle progression 1)
- CDC42BPA (CDC42 binding protein kinase alpha)
- CFAP410 (cilia and flagella associated protein 410)
- CHI3L1 (chitinase 3 like 1)
- CLCN6 (Cl-/H+ antiporter 6)
- CLCN7 (Cl-/H+ antiporter 7)
- CRIP1 (cysteine rich protein 1)
- CRP (C-reactive protein)
- CTBP2 (C-terminal binding protein 2)
- CYBB (cytochrome b-245 beta chain)
- DMXL2 (Dmx like 2)
- DOK1 (docking protein 1)
- DPP4 (dipeptidyl peptidase 4)
- EFR3B (EFR3 homolog B)
- ELAC2 (elaC ribonuclease Z 2)
- EN2 (engrailed homeobox 2)
- FBLN1 (fibulin 1)
- FCGR3B (Fc gamma receptor IIIb)
- FMO5 (flavin containing dimethylaniline monoxygenase 5)
- FRMD1 (FERM domain containing 1)
- FUS (FUS DNA/RNA binding protein)
- GALC (galactosylceramidase)
- GOSR1 (golgi SNAP receptor complex member 1)
- GRM1 (glutamate metabotropic receptor 1)
- GSPT1 (G1 to S phase transition 1)
- GUCY1A2 (guanylate cyclase 1 soluble subunit alpha 2)
- H1-4 (H1.4 linker histone, cluster member)
- HIP1 (huntingtin interacting protein 1)
- ICOSLG (inducible T cell costimulator ligand)
- IFI44 (interferon induced protein 44)
- IL1B (interleukin 1 beta)
- IQCK (IQ motif containing K)
- JAM3 (junctional adhesion molecule 3)
- LRP6 (LDL receptor related protein 6)
- MIOS (meiosis regulator for oocyte development)
- MXD3 (MAX dimerization protein 3)
- NBL1 (NBL1, DAN family BMP antagonist)
- NF1 (neurofibromin 1)
- NF2 (NF2, moesin-ezrin-radixin like (MERLIN) tumor suppressor)
- NFATC4 (nuclear factor of activated T cells 4)
- NR4A3 (nuclear receptor subfamily 4 group A member 3)
- NUP188 (nucleoporin 188)
- OXCT2 (3-oxoacid CoA-transferase 2)
- P2RY1 (purinergic receptor P2Y1)
- PCYT1A (phosphate cytidylyltransferase 1A, choline)
- PITX1 (paired like homeodomain 1)
- PLPBP (pyridoxal phosphate binding protein)
- POFUT1 (protein O-fucosyltransferase 1)
- PPP4R3B (protein phosphatase 4 regulatory subunit 3B)
- PRMT2 (protein arginine methyltransferase 2)
- PRODH (proline dehydrogenase 1)
- PURA (purine rich element binding protein A)
- QKI (QKI, KH domain containing RNA binding)
- RIMS3 (regulating synaptic membrane exocytosis 3)
- RNGTT (RNA guanylyltransferase and 5'-phosphatase)
- SAFB (scaffold attachment factor B)
- SAG (S-antigen visual arrestin)
- SFI1 (SFI1 centrin binding protein)
- SLC16A5 (solute carrier family 16 member 5)
- SLC35D1 (solute carrier family 35 member D1)
- SNX13 (sorting nexin 13)
- SOS2 (SOS Ras/Rho guanine nucleotide exchange factor 2)
- SYNJ1 (synaptojanin 1)
- SYNJ2 (synaptojanin 2)
- TAFAZZIN (tafazzin, phospholipid-lysophospholipid transacylase)
- TBX2 (T-box transcription factor 2)
- TEP1 (telomerase associated protein 1)
- TIMP3 (TIMP metallopeptidase inhibitor 3)
- TNFRSF25 (TNF receptor superfamily member 25)
- TWSG1 (twisted gastrulation BMP signaling modulator 1)
- USP9Y (ubiquitin specific peptidase 9 Y-linked)
- UTP14A (UTP14A small subunit processome component)
- VAC14 (VAC14 component of PIKFYVE complex)
- VIM (vimentin)
- WIPF1 (WAS/WASL interacting protein family member 1)
- ZC3H7B (zinc finger CCCH-type containing 7B)
- ZFAND5 (zinc finger AN1-type containing 5)
- ZFP36L1 (ZFP36 like 1 zinc finger CCCH-type)
- ZFP36L2 (ZFP36 like 2 zinc finger CCCH-type)
- ZNF442 (zinc finger protein 442)
- ZNF639 (zinc finger protein 639)
- ZNF821 (zinc finger protein 821)
- ZSWIM1 (zinc finger SWIM-type containing 1)

Decreased expression (98):
- ABI3BP (ABI family member 3 binding protein)
- ACAD10 (acyl-CoA dehydrogenase family member 10)
- ACTL8 (actin like 8)
- ADGRE5 (adhesion G protein-coupled receptor E5)
- AP1G2 (adaptor related protein complex 1 subunit gamma 2)
- ARHGEF17 (Rho guanine nucleotide exchange factor 17)
- ARID3B (AT-rich interaction domain 3B)
- ARRB1 (arrestin beta 1)
- ATP13A2 (ATPase cation transporting 13A2)
- ATP6V0A4 (ATPase H+ transporting V0 subunit a4)
- AXIN1 (axin 1)
- B3GALT4 (beta-1,3-galactosyltransferase 4)
- BATF (basic leucine zipper ATF-like transcription factor)
- C11orf68 (chromosome 11 open reading frame 68)
- CCDC69 (coiled-coil domain containing 69)
- CCDC88C (coiled-coil and HOOK domain protein 88C)
- CD82 (CD82 molecule)
- CD83 (CD83 molecule)
- CEMIP (cell migration inducing hyaluronidase 1)
- CEP170B (centrosomal protein 170B)
- CHAC1 (ChaC glutathione specific gamma-glutamylcyclotransferase 1)
- CHST7 (carbohydrate sulfotransferase 7)
- CLCF1 (cardiotrophin like cytokine factor 1)
- CORO1A (coronin 1A)
- CPPED1 (calcineurin like phosphoesterase domain containing 1)
- DDIT3 (DNA damage inducible transcript 3)
- DUSP2 (dual specificity phosphatase 2)
- EMID1 (EMI domain containing 1)
- EPYC (epiphycan)
- EVPL (envoplakin)
- FBRS (fibrosin)
- FBXL7 (F-box and leucine rich repeat protein 7)
- FOSL1 (FOS like 1, AP-1 transcription factor subunit)
- FUT4 (fucosyltransferase 4)
- GAB2 (GRB2 associated binding protein 2)
- GADD45G (growth arrest and DNA damage inducible gamma)
- GEMIN8 (gem nuclear organelle associated protein 8)
- GPR176 (G protein-coupled receptor 176)
- H4C6 (H4 clustered histone 6)
- IFT140 (intraflagellar transport 140)
- IRF9 (interferon regulatory factor 9)
- JHY (junctional cadherin complex regulator)
- KDM5C (lysine demethylase 5C)
- KIAA0319L (KIAA0319 like)
- KIF13B (kinesin family member 13B)
- KLHL12 (kelch like family member 12)
- LAMA5 (laminin subunit alpha 5)
- LAMB3 (laminin subunit beta 3)
- LHX1 (LIM homeobox 1)
- LIG4 (DNA ligase 4)
- LOC390998
- LRRC20 (leucine rich repeat containing 20)
- LY6D (lymphocyte antigen 6 family member D)
- LZTR1 (leucine zipper like post translational regulator 1)
- MTHFSD (methenyltetrahydrofolate synthetase domain containing)
- N4BP3 (NEDD4 binding protein 3)
- NACA2 (nascent polypeptide associated complex subunit alpha 2)
- NLGN1 (neuroligin 1)
- NOS1AP (nitric oxide synthase 1 adaptor protein)
- OR12D2 (olfactory receptor family 12 subfamily D member 2)
- OR7E47P (olfactory receptor family 7 subfamily E member 47 pseudogene)
- PDE8B (phosphodiesterase 8B)
- PIM2 (Pim-2 proto-oncogene, serine/threonine kinase)
- PKN1 (protein kinase N1)
- PLA2G4C (phospholipase A2 group IVC)
- PLEKHA6 (pleckstrin homology domain containing A6)
- PLXNA3 (plexin A3)
- PTPRE (protein tyrosine phosphatase receptor type E)
- RAB4B (RAB4B, member RAS oncogene family)
- RAB5B (RAB5B, member RAS oncogene family)
- RAD54L2 (RAD54 like 2)
- RNPEPL1 (arginyl aminopeptidase like 1)
- RPS21 (ribosomal protein S21)
- RUNDC3B (RUN domain containing 3B)
- SCD5 (stearoyl-CoA desaturase 5)
- SCUBE3 (signal peptide, CUB domain and EGF like domain containing 3)
- SERGEF (secretion regulating guanine nucleotide exchange factor)
- SERPINE2 (serpin family E member 2)
- SGTA (small glutamine rich tetratricopeptide repeat co-chaperone alpha)
- SIRT6 (sirtuin 6)
- SLC16A10 (solute carrier family 16 member 10)
- SLC2A8 (solute carrier family 2 member 8)
- SLC39A1 (solute carrier family 39 member 1)
- SMUG1 (single-strand-selective monofunctional uracil-DNA glycosylase 1)
- TAB1 (TGF-beta activated kinase 1 (MAP3K7) binding protein 1)
- TAF4B (TATA-box binding protein associated factor 4b)
- TDRD1 (tudor domain containing 1)
- TMEM120B (transmembrane protein 120B)
- TRIM25 (tripartite motif containing 25)
- TWF2 (twinfilin actin binding protein 2)
- USP19 (ubiquitin specific peptidase 19)
- VASH2 (vasohibin 2)
- ZCCHC24 (zinc finger CCHC-type containing 24)
- ZNF10 (zinc finger protein 10)
- ZNF137P (zinc finger protein 137, pseudogene)
- ZNF227 (zinc finger protein 227)
- ZNF280D (zinc finger protein 280D)
- ZNF286A (zinc finger protein 286A)
